Organism: Mus musculus
Source: Enrichr library RNAseq Automatic GEO Signatures Mouse
Set type: genes differentially expressed between conditions of a GEO RNA-seq study

Up-regulated or higher (250):
A830005F24Rik, Aasdhppt, Acp3, Acvrl1, Aldh1a7, Ankrd29, Ankrd34c, Ap1s2, Arfgef1, Arhgap5, Arhgap6, Arl5b, Arpc3, Asb16, Atic, Atp5me, Atp5mj, BC048546, Blcap, Bmpr2, Bnip3, Brox, Cadm2, Cadps, Caln1,
Camk4, Ccdc85a, Ccnc, Cct8, Cdc37l1, Cdkn1a, Cggbp1, Cilp2, Coro2a, Cox6c, Cox7c-ps1, Coxfa4, Cpeb3, Cplx1, Crnkl1, Csnk2a1, Cul3, Cyp4v3, Ddc, Dnajb4, Dzip3, Eif1ax, Eif5a2, Elp1, Epm2aip1,
Erap1, Etnk1, Fam199x, Fam98a, Fat4, Faxc, Fgf1, Fhod1, Fkbp1b, Fkbp3, Fnbp1l, Frat2, Fsd1l, Fxyd5, Galntl6, Garnl3, Gas2l2, Ggct, Glmn, Glra3, Gm10053, Cycs, GM11518, Gm14288, Gm14308, Gm17131,
Gm17132, Gm18800, Gm2026, GM21897, Gm37515, Gm44715, Gm5105, Gm6565, Gnpnat1, Gpcpd1, Gpr26, Grin2c, Gsg1l, H2-T24, Hmgcs1, Hnrnpc, Hnrnpk, Hnrnpu, Hsf2, Hspa4l, Ilf2, Rif1, Ivns1abp, Kcnj6, Kcns3,
Klhl11, Klhl32, Krt222, Ldhb, Ldoc1, Lix1, Lnpep, Lsm5, Lss, Lypd1, Macir, Macrod2, Malrd1, Map1b, Map6, Mapk9, Mcts1, Micu3, Mims2, Morf4l1, Mre11a, Mrpl3, Mrpl35, Mrps18c, Msi2,
Mvd, Mybbp1a, Naa20, Naa50, Nab1, Napb, Narf, Nars2, Ncoa7, Ndnf, Ndufb6, Neb, Nkd2, Nlrp2, Noc3l, Nop58, Nrn1, Nwd2, Oas1f, Orc4, Osbpl1a, Paip1, Pcdha2, Pcyt1b, Pex5l,
Pgm2l1, Pik3c2g, Plcxd2, Plcxd3, Polr1f, Pou3f2, Ppp1cb, Ppp1r3e, Ppp2r1b, Ppp3r1, Prkaa2, Psd3, Ptar1, Ptcd3, Rab3c, Rab6a, Rab6b, Ralgapa1, Rasl11b, Rb1cc1, Rcan3, Rcor2, Rdh12, Rexo2, Rfesd,
Rgs17, Rgs2, Rgs6, Rnf11, Rnf6, Rpl15, Rtn4, Ruvbl1, Rwdd4a, Sanbr, Satb1, Scai, Scfd1, Scoc, Septin7, Sfxn3, Sh3bgrl, Sinhcaf, Skida1, Slc35e2, Slc39a6, Slc6a19, Slitrk4, Smim10l1, Smim8,
Smpx, Snap23, Sos1, Spats2l, Spin2c, Ssb, St13, Stard4, Swi5, Tab3, Taok1, Tbc1d24, Tcp11l1, Thumpd3, Tigar, Tll1, Tma16, Tmem232, Tmem47, Tmem81, Tmod2, Top1, Trav9d-4, Trhr, Tstd3,
Ttc12, Ttc33, Ttc39b, Ttll7, Tuba4a, U2surp, Ube3a, Ubxn2a, Ubxn7, Uhmk1, Uqcrb, Vamp7, Vma21, Vps35, Wdr3, Wdr37, Xpo5, Zbtb16, Zcchc18, Zfp260, Zfp781b, Zfp809, Zfp968, Zfp973

Down-regulated or lower (250):
Abca8a, Ccr10, Acvr2a, Adam15, Adamts17, Adat3, Adgra1, Adgrg1, Adnp, Adra2b, Agmat, Aqp1, Arid5a, Arl10, Atf3, Atg9b, Bahcc1, Bbs1, BC030499, Bcl11a, Bcl2l11, Bscl2, C1qc, C1qtnf5, Calca,
Casr, Cbfa2t3, Cbln4, Ccdc57, Cckbr, Cd247, Cd68, Cd81, Cdc42ep4, Cdh2, Cdh22, Cdh23, Cdk6, Cenpf, Cep41, Chac1, Chd7, Clu, Cmtm5, Cntfr, Col4a2, Cotl1, Cpm, Cpsf4, D630003M21Rik,
Dag1, Dctd, Dennd1a, Dlg5, Doc2b, Dot1l, Dusp1, Dusp16, Dusp8, Ecel1, Efnb3, Egfem1, Epc1, Eps15l1, Ern1, Erf, Fadd, Fgfr1, Flnb, Flrt3, Flvcr1, Foxd2, Fth1, Gaa, Galnt6,
Gli2, Gm13889, Gm15501, Gm15725, Gm3883, Gm4459, Gm7335, Gpr137c, Gpr6, Gpr83, Gpx3, Grin3a, Gstt1, Ngb, H2-D1, Has3, Hba-a2, Hic2, Hrk, Ifnar1, Il6st, Ildr2, Irak3, Irf6, Jun,
Jund, Kctd16, Kdm6b, Kmt5c, Ldaf1, Lgi4, Lin28b, Lin37, Lingo3, Lmbr1l, Lrch3, Lrp1, Lrp3, Lzts3, Magt1, Map6d1, Mapk7, Mbd6, Mcrs1, Med25, Mlc1, Mthfd2l, Mustn1, Natd1, Nbeal2,
Nemp1, Nfatc2, Nicol1, Nlrp5-ps, Nms, Notch4, Notum, Nr1h2, P2ry6, P3h1, P3h4, Pcdh1, Pcsk1n, Pcsk6, Pdcl3, Pdia4, Pdia6, Pfkfb4, Phf19, Pianp, Piga, Plagl2, Plcd3, Plec, Plekhg1,
Plxnb1, Plxnb2, Pnpla2, Podxl2, Pold3, Prph, Pthlh, Ptprf, Pttg1ip, Pwwp2a, Rcn1, Rffl, Cck, Rln3, Zfp36, Rnf144a, Rpl10-ps1, Rpl13-ps6, Rpl21, Rprm, Rps27a-ps1, Rps27a-ps2, Rreb1, Rtn4rl1, Sack1h,
Satb2, Scamp2, Scand1, Sdk2, Sertm1, Sfswap, Sgsh, Sh2d3c, Shank1, Shank3, Ska1, Slc12a3, Slc16a12, Slc22a23, Slc6a11, Slc6a7, Slit1, Slitrk6, Smo, Sparc, Sprr1a, Spsb1, Stmn4, Stra6, Stum,
Suclg2, Synpo2, Tet2, Tfcp2l1, Tgfa, Ticam1, Tlcd3a, Tm6sf2, Tmed4, Tmem176b, Tmem178, Tmem184b, Tmem53, Tmem59l, Tnfrsf12a, Tnni1, Tnnt1, Tnrc18, Tnrc6c, Tpm4, Traf3, Trafd1, Trbc2, Trim25, Tspan7,
Tst, Tstd1, Uck2, Vangl1, Vgf, Vip, Vsir, Vwa3a, Vwf, Wasf2, Wnt7b, Yju2b, Zbtb34, Zdhhc1, Zdhhc7, Zfp1, Zfp362, Zfp512b, Zfp532, Zfp865, Zhx2, Zic1, Znrf3, Zxda, Zyx

Gene set: Received Intraperitoneal Injections Mptp GSE54795 1
Study: GSE54795
